Organism: Homo sapiens
Source: Enrichr library LINCS L1000 Chem Pert
Set type: genes differentially expressed after treatment with a drug or compound
Resource: https://clue.io/

Up-regulated or higher (142):
ARHGAP33, BIRC2, DTL, CACYBP, ILK, NREP, HNF4G, CACNA1G, CHD1L, MEIS3P1, PTMA, CALM3, DCHS2, CRELD2, AMZ2, HS3ST3A1, ANAPC13, IRS4, ABCA4, CD44, RNGTT, CNPPD1, HIGD2A, CTF1, AMT,
POLD4, CST6, BNC2, C6orf62, CFH, NR0B2, DDX4, UTP14A, CACNG5, DCAF11, TRIM13, HSPH1, ZNF586, FOXC2, POU5F1P4, TANK, DERA, CEP76, HLF, NTRK2, RHOV, AP2S1, SLC2A6, FBXL12, DICER1,
FOSL2, HIGD1B, EDDM3B, SMC1A, CEP170, CRKL, TLCD3A, CCL25, AK2, ATP11A, CLDN7, SIRT3, DHTKD1, GTF2H3, PLCE1, ZC3H7B, MTMR7, NRL, AGO2, JPT2, DSG2, ESR1, HNF1A, ANXA11, GYS1,
AASS, MELK, ADH5, NOTCH1, GAPDH, APOO, BSPRY, CDC27, GTPBP1, GUCY1B1, DDX18, ADCYAP1, NBR1, NCR3, NOP14-AS1, DDX28, HSD17B11, COL1A1, EN1, CCNB2, BBX, ARHGAP35, ERG, APOE, DTNB,
GPC1, CCR9, CLEC11A, NKAPD1, ERGIC3, PTK2B, ARHGEF6, DPM2, ARHGEF3, FLJ42627, ADCY2, RHO, STIMATE, MAP2K2, CEP57, PHGDH, DPY19L1, ARL4C, NR0B1, GUCY1B2, TBC1D1, GRN, LOXL1, CPD, IGHM,
C5, CAPN10, LAP3, PTPRJ, HEMK1, PHKA1, UBE2C, PSMA7, ECD, REG1CP, CASC3, RNH1, TMEM258, ARL6IP1, UGT8, SLC38A1, HSP90B1

Down-regulated or lower (103):
- AAK1 (AP2 associated kinase 1)
- ACAT1 (acetyl-CoA acetyltransferase 1)
- ACSBG1 (acyl-CoA synthetase bubblegum family member 1)
- AGPAT3 (1-acylglycerol-3-phosphate O-acyltransferase 3)
- AGPAT4 (1-acylglycerol-3-phosphate O-acyltransferase 4)
- AICDA (activation induced cytidine deaminase)
- ALDOA (aldolase, fructose-bisphosphate A)
- ALG6 (ALG6 alpha-1,3-glucosyltransferase)
- APMAP (adipocyte plasma membrane associated protein)
- ARHGAP25 (Rho GTPase activating protein 25)
- ARHGAP33 (Rho GTPase activating protein 33)
- ARHGEF17 (Rho guanine nucleotide exchange factor 17)
- ARL1 (ARF like GTPase 1)
- ASMT (acetylserotonin O-methyltransferase)
- ASPN (asporin)
- ASS1 (argininosuccinate synthase 1)
- ATP5MJ (ATP synthase membrane subunit j)
- ATP6V1D (ATPase H+ transporting V1 subunit D)
- ATXN7L1 (ataxin 7 like 1)
- BAIAP3 (BAI1 associated protein 3)
- BBLN (bublin coiled coil protein)
- BCAT1 (branched chain amino acid transaminase 1)
- BCL6 (BCL6 transcription repressor)
- BCLAF1 (BCL2 associated transcription factor 1)
- BLNK (B cell linker)
- BLOC1S1 (biogenesis of lysosomal organelles complex 1 subunit 1)
- C3 (complement C3)
- CACFD1 (calcium channel flower domain containing 1)
- CACNA1I (calcium voltage-gated channel subunit alpha1 I)
- CALM1 (calmodulin 1)
- CAPNS1 (calpain small subunit 1)
- CCDC30 (coiled-coil domain containing 30)
- CCL18 (C-C motif chemokine ligand 18)
- CCPG1 (cell cycle progression 1)
- CD7 (CD7 molecule)
- CD8B (CD8 subunit beta)
- CDC14B (cell division cycle 14B)
- CEACAM7 (CEA cell adhesion molecule 7)
- CHTOP (chromatin target of PRMT1)
- CLEC1B (C-type lectin domain family 1 member B)
- CLEC7A (C-type lectin domain containing 7A)
- CNOT4 (CCR4-NOT transcription complex subunit 4)
- CTAG2 (cancer/testis antigen 2)
- CXCR5 (C-X-C motif chemokine receptor 5)
- CYP2A7 (cytochrome P450 family 2 subfamily A member 7)
- CYP3A43 (cytochrome P450 family 3 subfamily A member 43)
- DCAF16 (DDB1 and CUL4 associated factor 16)
- DDX3X (DEAD-box helicase 3 X-linked)
- DEGS1 (delta 4-desaturase, sphingolipid 1)
- DHRS9 (dehydrogenase/reductase 9)
- DKK3 (dickkopf Wnt signaling pathway inhibitor 3)
- DNAH9 (dynein axonemal heavy chain 9)
- DOCK6 (dedicator of cytokinesis 6)
- DTX2 (deltex E3 ubiquitin ligase 2)
- EGFR (epidermal growth factor receptor)
- EID1 (EP300 interacting inhibitor of differentiation 1)
- ELP5 (elongator acetyltransferase complex subunit 5)
- ENPP1 (ectonucleotide pyrophosphatase/phosphodiesterase 1)
- EPB41L4B (erythrocyte membrane protein band 4.1 like 4B)
- ERP44 (endoplasmic reticulum protein 44)
- EXOSC2 (exosome component 2)
- FGA (fibrinogen alpha chain)
- FIRRM (FIGNL1 interacting regulator of recombination and mitosis)
- FMO2 (flavin containing dimethylaniline monoxygenase 2)
- FXR1 (FMR1 autosomal homolog 1)
- GABRA4 (gamma-aminobutyric acid type A receptor subunit alpha4)
- GGA1 (golgi associated, gamma adaptin ear containing, ARF binding protein 1)
- GRB10 (growth factor receptor bound protein 10)
- GTF2E2 (general transcription factor IIE subunit 2)
- HAND2 (heart and neural crest derivatives expressed 2)
- HBB (hemoglobin subunit beta)
- HESX1 (HESX homeobox 1)
- HLA-DRA (major histocompatibility complex, class II, DR alpha)
- HROB (homologous recombination factor with OB-fold)
- IDH3G (isocitrate dehydrogenase (NAD(+)) 3 non-catalytic subunit gamma)
- IFT74 (intraflagellar transport 74)
- INPP1 (inositol polyphosphate-1-phosphatase)
- KIAA0319L (KIAA0319 like)
- KIF14 (kinesin family member 14)
- KXD1 (KxDL motif containing 1)
- LPGAT1 (lysophosphatidylglycerol acyltransferase 1)
- LYRM1 (LYR motif containing 1)
- MAPKAPK2 (MAPK activated protein kinase 2)
- NUS1P3 (NUS1 pseudogene 3)
- OPLAH (5-oxoprolinase, ATP-hydrolysing)
- OXCT1 (3-oxoacid CoA-transferase 1)
- PDE4DIP (phosphodiesterase 4D interacting protein)
- PIK3R4 (phosphoinositide-3-kinase regulatory subunit 4)
- PLEKHH3 (pleckstrin homology, MyTH4 and FERM domain containing H3)
- POP4 (POP4 ribonuclease P/MRP subunit)
- PPP2R5D (protein phosphatase 2 regulatory subunit B'delta)
- RADX (RPA1 related single stranded DNA binding protein, X-linked)
- RECK (reversion inducing cysteine rich protein with kazal motifs)
- RFC2 (replication factor C subunit 2)
- SLC19A4P (solute carrier family 19 member 4, pseudogene)
- SMNDC1 (survival motor neuron domain containing 1)
- STAT5B (signal transducer and activator of transcription 5B)
- TMEM230 (transmembrane protein 230)
- TMEM62 (transmembrane protein 62)
- TP53BP1 (tumor protein p53 binding protein 1)
- TSKU (tsukushi, small leucine rich proteoglycan)
- TWF2 (twinfilin actin binding protein 2)
- XBP1 (X-box binding protein 1)

Gene set: CPC007 HA1E 6H-stock1s-53863-10.0
